CPC008 HCC515 6H-kuc104487 kuc104487n-10.0
Homo sapiens, Enrichr library LINCS L1000 Chem Pert

Set type: genes differentially expressed after treatment with a drug or compound
Resource: https://clue.io/

Up-regulated or higher (33):
CCNC CDK10 CMAS RRP1B NR0B1 ALDOA KIAA0753 ECEL1 ABCC3 CHML ALDH9A1 DTNA COQ6 LAMB4 HAVCR1 CCND2 PTGDR DUSP6 MLLT11 CEP76 TG NR0B2 PTMA CLEC2B DNAJC6
GPC4 CLEC1B NR3C1 LONRF3 HTR2C IGHM FZR1 EHBP1

Down-regulated or lower (23):
ABCA6, ABHD6, AHCYL2, ALDH6A1, AMDHD2, APEH, ATP9A, B4GALT1, CACNA1I, CDH2, CLDN14, DDX11, DENR, DPF2, DUSP4, FKBP4, FUBP1, MRPS2, NT5DC2, PHKB, RADX, SMC4, ZSWIM1
